# GADD45GIP1

Organism: Homo sapiens
Source: CM4AI KOLF21J CRISPRi Gene Perturbation Atlas, Harmonizome

Up-regulated genes (264):
MYLK, SMPX, RPL28, MEP1B, NT5C1B, RND3, ATOH8, CLDN22, MRGPRF, DRC5, FIGNL2, CYP2A6, CIMAP1D, RPL23, TACR2, SVIL, ADRA1A, CYP2W1, CNTNAP4, GPT, RPS17, FAM13A, CD19, ADAD2, NPAP1,
PTPRK, FAM229A, VAX2, LY96, CIMIP2C, GATA5, KCNG2, PSMA8, NSA2, KLRF2, ERFE, ZNF224, PSORS1C2, CHRNA7, GULP1, OR13A1, PHLPP1, AVP, THRSP, SLC7A9, RIBC2, APBB1IP, AMH, SLCO2B1, ODAPH,
APMAP, TMPPE, MRC1, KAZN, PCDHB13, RPL27A, CRB1, OTUD3, VWA5B2, IFIT2, FGF7, LGALS7B, BHMT2, PRSS55, FAAP24, APOH, SERPINA10, SUCLA2, RPS28, BICD2, OR2A25, CYSLTR1, SSTR5, DOK7, ZNF24,
TGM7, LGALS4, TYR, EDNRA, ARHGEF3, MOV10L1, DTNBP1, BTNL8, IFNK, TBX22, SREBF2, IDNK, TMCO2, TAS2R46, OR2AT4, C8orf74, MRGPRX3, ACP7, RNF148, CETN1, SCT, RAX2, PTPRR, APOBEC3H, ICE2,
MBLAC1, ZNF71, NAT16, OTUB1, SCNN1D, BIN2, LEO1, TLR3, DCC, MS4A13, NNMT, MLANA, HSFX2, TSNAXIP1, RBBP8NL, GSTT2B, GRM1, TMEM132D, SULF2, C10orf105, TGM2, SLC7A11, C17orf78, C1orf146, GNLY,
GPRC6A, DMRTC1, TMOD4, CNTNAP3C, WDHD1, ZNF835, VCX3B, ERICH6B, GCM2, TSPAN16, TANC2, THEM4, ABCD4, KRT17, LSM11, OIT3, NKX6-1, DSG1, FRA10AC1, H2BC3, CST11, OR14A16, SPINK8, UQCRB, HSPA1L,
GNRH2, BDKRB1, MAP4K1, OTX1, PMF1, MUCL3, TXN2, LYPD5, TSPO2, TMPRSS4, HPGDS, PLXDC2, DPYSL3, EPOP, DUOXA1, ZAR1, ADCY5, ELAVL4, MEIS1, SLC23A3, SLC25A45, SLC26A2, MAPK11, BDKRB2, RPLP2,
CD36, PLCZ1, MACROD2, TMEM72, ATP1B2, ABR, MGP, ZNF486, CIMIP4, CLTRN, SGCD, KNDC1, LYN, LRRC53, CREB3L3, LY6G6D, NXPE1, NCR3, DNAH8, SLC32A1, TEX29, TM2D1, RGS5, C9orf152, SPMIP8,
GJD2, CHIT1, ADAM20, C20orf204, PRELID2, CATSPERZ, C2CD4A, CYP3A43, LYNX1, NKPD1, IL3, DDX4, ZDHHC16, MPL, LDHC, DAD1, EIF4E1B, ECM1, GBP2, FNIP1, FAM156A, LSM7, TEX22, FOXD1, KCNJ1,
CT55, SHOC1, CES4A, DACT3, CTSS, C8orf33, ST18, ASS1, NACA, SPNS2, ACOX2, OCM, TMEM243, RPS11, SAMD5, SCN10A, INHBE, WDR43, CNIH1, FGF18, ZNF703, GPR22, PLB1, MEP1A, RNF17,
PRPF38B, BST1, TRHR, OR2I1, OR56A4, P2RX2, SLC9C2, A1CF, KRTAP4-9, ISLR, ARMC2, SLC22A1, SCPPPQ1, SLC22A14
